# Lucanthone_NCI-H1792

Organism: Homo sapiens
Source: Harmonizome dataset Tahoe Therapeutics Tahoe 100M Perturbation Atlas
Set type: drug perturbation
Association: gene-drug perturbation associations by differential expression of gene following drug perturbation
Measurement: gene expression by RNA-seq

Lucanthone perturbation in NCI-H1792 cell line (Tahoe Therapeutics)

Increased expression (100):
- FNDC3B (fibronectin type III domain containing 3B)
- MAP4K4 (mitogen-activated protein kinase kinase kinase kinase 4)
- HIF1A (hypoxia inducible factor 1 subunit alpha)
- ATP13A3 (ATPase 13A3)
- EFNA5 (ephrin A5)
- HNRNPA1 (heterogeneous nuclear ribonucleoprotein A1)
- HIVEP2 (HIVEP zinc finger 2)
- SMAD3 (SMAD family member 3)
- SOD2 (superoxide dismutase 2)
- TFPI (tissue factor pathway inhibitor)
- RBM39 (RNA binding motif protein 39)
- DPYSL3 (dihydropyrimidinase like 3)
- FAM20C (FAM20C golgi associated secretory pathway kinase)
- RAB27B (RAB27B, member RAS oncogene family)
- SIPA1L1 (signal induced proliferation associated 1 like 1)
- DCBLD2 (discoidin, CUB and LCCL domain containing 2)
- MYH9 (myosin heavy chain 9)
- PTPN12 (protein tyrosine phosphatase non-receptor type 12)
- PRELID2 (PRELI domain containing 2)
- CAB39 (calcium binding protein 39)
- ZEB2 (zinc finger E-box binding homeobox 2)
- VEGFA (vascular endothelial growth factor A)
- BMAL2 (basic helix-loop-helix ARNT like 2)
- HNRNPA2B1 (heterogeneous nuclear ribonucleoprotein A2/B1)
- KLF7 (KLF transcription factor 7)
- CCNL1 (cyclin L1)
- MSN (moesin)
- STK38L (serine/threonine kinase 38 like)
- ADD3 (adducin 3)
- NPC1 (NPC intracellular cholesterol transporter 1)
- RPL4 (ribosomal protein L4)
- B4GALT5 (beta-1,4-galactosyltransferase 5)
- ZFAND3 (zinc finger AN1-type containing 3)
- KYNU (kynureninase)
- CTNND1 (catenin delta 1)
- CEP250 (centrosomal protein 250)
- RUNX2 (RUNX family transcription factor 2)
- FAM107B (family with sequence similarity 107 member B)
- AHR (aryl hydrocarbon receptor)
- HELZ (helicase with zinc finger)
- LRRFIP2 (LRR binding FLII interacting protein 2)
- DDX60L (DExD/H-box 60 like)
- CNOT12 (CCR4-NOT transcription complex subunit 12)
- SPRED1 (sprouty related EVH1 domain containing 1)
- SRRM2 (serine/arginine repetitive matrix 2)
- CYTH1 (cytohesin 1)
- PPFIBP1 (PPFIB scaffold protein 1)
- PARP14 (poly(ADP-ribose) polymerase family member 14)
- LMTK2 (lemur tail kinase 2)
- ZC3H12C (zinc finger CCCH-type containing 12C)
- PRRC2C (proline rich coiled-coil 2C)
- YWHAG (tyrosine 3-monooxygenase/tryptophan 5-monooxygenase activation protein gamma)
- FRMD4A (FERM domain containing 4A)
- ZFAND6 (zinc finger AN1-type containing 6)
- GALNT2 (polypeptide N-acetylgalactosaminyltransferase 2)
- ZFC3H1 (zinc finger C3H1-type containing)
- EWSR1 (EWS RNA binding protein 1)
- SMYD3 (SET and MYND domain containing 3)
- NAV2 (neuron navigator 2)
- MAPK8 (mitogen-activated protein kinase 8)
- ANKRD11 (ankyrin repeat domain 11)
- USP24 (ubiquitin specific peptidase 24)
- TNIP1 (TNFAIP3 interacting protein 1)
- PELI1 (pellino E3 ubiquitin protein ligase 1)
- TPM3 (tropomyosin 3)
- IMMP2L (inner mitochondrial membrane peptidase subunit 2)
- SMURF1 (SMAD specific E3 ubiquitin protein ligase 1)
- MYO6 (myosin VI)
- TOP2B (DNA topoisomerase II beta)
- TJP1 (tight junction protein 1)
- SP3 (Sp3 transcription factor)
- ITGB1 (integrin subunit beta 1)
- AGFG1 (ArfGAP with FG repeats 1)
- DNMBP (dynamin binding protein)
- RNF145 (ring finger protein 145)
- LUC7L3 (LUC7 like 3 pre-mRNA splicing factor)
- NAMPT (nicotinamide phosphoribosyltransferase)
- ARHGEF12 (Rho guanine nucleotide exchange factor 12)
- RPS6KA3 (ribosomal protein S6 kinase A3)
- EEF1A1 (eukaryotic translation elongation factor 1 alpha 1)
- CNOT4 (CCR4-NOT transcription complex subunit 4)
- AKAP13 (A-kinase anchoring protein 13)
- IFI44 (interferon induced protein 44)
- BAZ1B (bromodomain adjacent to zinc finger domain 1B)
- SMOX (spermine oxidase)
- SIK3 (SIK family kinase 3)
- THOC1 (THO complex subunit 1)
- CXCL5 (C-X-C motif chemokine ligand 5)
- CENPF (centromere protein F)
- SECISBP2L (SECIS binding protein 2 like)
- PID1 (phosphotyrosine interaction domain containing 1)
- EIF3A (eukaryotic translation initiation factor 3 subunit A)
- TXNRD1 (thioredoxin reductase 1)
- DHX15 (DEAH-box helicase 15)
- TNFRSF10B (TNF receptor superfamily member 10b)
- ZC3HAV1 (zinc finger CCCH-type containing, antiviral 1)
- UBE2E2 (ubiquitin conjugating enzyme E2 E2)
- PIP4K2A (phosphatidylinositol-5-phosphate 4-kinase type 2 alpha)
- RUNX1 (RUNX family transcription factor 1)
- ECPAS (Ecm29 proteasome adaptor and scaffold)

Decreased expression (100):
GAPDH, VIM, TMSB10, FTL, HSP90B1, LOX, IGFBP3, HSPA5, FN1, P4HB, PTMA, NDRG1, AKAP12, RPLP1, MT2A, ERO1A, IER3, PABPC1, ABL2, EIF1, KDM2A, LMAN1, BASP1, DDIT3, RAB1A,
STC1, PLOD2, ENO1, EGR1, SERPINE1, CA12, S100A6, CANX, RPS19, DLG1, RPS6, RPL35A, P4HA1, TPT1, ITPR1, S100A10, CAMK1D, BTG1, GNAS, UBC, RPS8, RABGEF1, CYP1B1, TMEM263, FTH1,
SCD, RPS29, MARCKS, RPL32, USP34, LRRFIP1, HMGA1, MAP1B, GOLGA4, RPL34, PDIA3, RIOK3, RPLP0, RPS13, ZFP36L1, ARIH1, COXFA4L3, RPL31, RPL11, RPLP2, LDHA, LOC102724023, WSB1, GREB1L, CXCL8,
DPYD, RAI14, RPL28, SYT1, RPS25, LOC112694756, NAP1L1, MAP1LC3B, TM4SF1, BPTF, MEF2A, RPL37, MYADM, TGFB1, RAB7A, RAP1B, GPC6, CBFA2T2, RBMS3, MBD5, MAP3K2, RPS5, TAS2R14, PHLDA1, RPS21
